Gene list: 7d BEA
Species: Rattus norvegicus
Database: Enrichr library TG GATES 2020
Set type: genes differentially expressed in rat or human cells and tissues after a compound
Resource: https://toxico.nibiohn.go.jp/english/

Genes (92):
Rprm, E2f2, Chd9, Slc25a25, Slc34a2, Ccnd1, Klf9, Lpin1, Tiparp, Tmpo, Edc3, Ppid, Per2, Rora, Sgk1, Kcnk5, Tfrc, Zfp189, Fabp4, Hes1, Zfp354a, Wsb1, Pxmp4, Dapk1, Palm2akap2,
Reep6, Gadd45a, Hbb-b1, Irak1bp1, Cdc25b, Klf3, Tsc22d1, Plaat3, Scpep1, Lgalsl, Ier3, Tnrc6b, Raph1, Ubd, Rb1, Nceh1, R3hdm2, Rasgef1b, Srrm2, Ssx2ip, Tob2, Fer1l5, Akr7a3, Alox15, Hsph1,
Csrnp1, Paqr9, Cep170, Fmo3, Ip6k2, Dpm1, Rnd3, Ppih, Irf1, Plk2, Nqo1, Gadd45g, Map4k4, Pde4b, Ier5, Ets2, Cpt1a, Isyna1, Prox1, Rcan2, Rps6ka3, Alas2, Mical2, Cry1, Cish,
Dusp6, LOC102546992, Gsta3, Irf2bp2, Higd1a, Elovl6, Proser2, Inhba, G0s2, Popdc2, Ccdc66, Slc4a1, Cryl1, Cep164, Prrc2c, Retreg1, Dusp5
